GSE214931 1 V 5 TEMOZOLOMIDE HUMAN
Homo sapiens, Enrichr library RummaGEO DrugPerturbations 2025

Study: GSE214931
Set type: genes differentially expressed after treatment with a drug or compound
Resource: https://rummageo.com/

Up-regulated or higher (394):
AADAC, ABCB1, ABCC2, ABCC4, ABLIM3, ACSL5, ACSS3, ACVRL1, ADAMTSL1, ADAMTSL5, ADCY7, ADCY8, ADGRE1, ADORA2B, ADRA1D, ADRA2C, AFG3L2, AGXT, AKR1C2, AKR1C3, ALAS1, ALDH2, ALDH3A2, ALKBH8, ALPK2,
AMPD3, ANAPC7, ANKRD27, ANKRD30A, ANKRD63, ANOS1, AREG, ARHGEF5, ARL4D, ATM, ATP10D, B3GNT9, BCL7A, BEND4, BLTP1, BNC1, BTN3A2, C11orf87, C3, CABP4, CACNG4, CARD16, CASP1, CASP10, CAVIN2,
CCDC169-SOHLH2, CCDC172, CCN5, CCR7, CCRL2, CD177, CD69, CDCP1, CDH19, CDK15, CELSR3, CEP89, CFAP144, CFAP45, CFH, CHGB, CHMP4C, CLCA1, CLCA2, CLIC2, CLTCL1, CNKSR3, COL5A2, COL6A3, COL7A1,
COLEC10, CPE, CPVL, CR1L, CSF1, CT45A1, CTC1, CTNND2, CYGB, CYP1B1, CYTH4, DAZ4, DBH, DCLK2, DDO, DDX10, DISP2, DLAT, DLK2, DMKN, DMRTA2, DNAH6, DRD1, DRD2, DYSF,
EDARADD, EGFR, EIF4G3, ELANE, ELAPOR2, ELFN2, EMID1, ENPEP, EPOR, EREG, ERRFI1, ERVV-1, F8A2, F8A3, FA2H, FAF1, FAM24B, FAM43A, FAM50B, FAM81B, FBLN1, FBXL13, FBXL7, FBXO27, FCHO1,
FCMR, FDX1, FGF14, FGF20, FGR, FIBCD1, FLII, FMNL1, FOXA2, FOXF1, FOXL1, FOXP1, FUCA2, G0S2, GAB3, GABPB2, GABRA2, GALC, GALM, GFI1, GGT5, GLB1, GLG1, GLOD4, GLP2R,
GMFG, GRAMD1B, GRK3, GSC, GTSF1, GUCY1A2, GUCY1B1, GYG2, H3C7, HECW1, HERC3, HES7, HLA-B, HLA-C, HLA-F, HSD11B1, HTRA3, ICOSLG, IFNGR1, IFNLR1, IGSF10, IL4R, IL7, INHBB, ITGA2,
ITGB4, JPH1, JUP, KBTBD11, KCNC2, KCNJ12, KCNK13, KCNMA1, KDM5D, KLC1, KRT15, KRT85, KYNU, L1CAM, L3MBTL4, LAMA1, LAMA2, LAMP5, LCP2, LHX8, LIN28B, LIN7A, LOX, LTBP1, LYN,
LYPD3, MAB21L1, MAFB, MAN1A1, MAP10, MARK1, MB, MEOX2, MGAT4A, MGMT, MGST1, MID2, MLH3, MMACHC, MYL9, MYLK, MYO19, NALF1, NANOS1, NCAM1, NCKIPSD, NEB, NEO1, NETO1, NEU4,
NEURL1, NF1, NIPAL2, NKAPD1, NLRP4, NQO2, NR2F1, NRN1, NSUN5, NTRK3, NUP210, NXF2, NXF2B, NYAP2, OCLN, OR2A1, PAGE2, PAPLN, PATE3, PAX1, PCDHGA5, PCLO, PDE5A, PDE9A, PDGFD,
PDZD4, PIEZO2, PITX1, PITX2, PLAGL1, PLAU, PLEK2, PLEKHA6, PLEKHG4, PNLIPRP3, PNMA1, PNMA2, PNMA8A, PODN, POU2F2, POU4F1, PPP2R1B, PPP2R2D, PROC, PRTN3, PSD4, PSG7, PTGR1, PTK7, QNG1,
RAB37, RAMP3, RASGRF1, RBM20, RERG, RFPL4A, RGS17, RIC3, RIOX1, RNF217, RORA, RPRML, RPS4Y1, S100A2, S100A3, SACK1G, SCAND3, SCN9A, SDHD, SDR42E1, SEPTIN3, SEPTIN6, SERPINA1, SERPINB1, SERPINB4,
SERPINB6, SGCZ, SH3BP2, SH3GL2, SHISA8, SIGLEC15, SLC12A8, SLC14A1, SLC16A3, SLC1A3, SLC1A7, SLC22A4, SLC26A7, SLC37A2, SLC47A1, SLC5A12, SLC6A13, SLC7A2, SLC8A3, SLC8B1, SLCO1B3-SLCO1B7, SLX4IP, SMCO4, SNCAIP, SNX19,
SOAT1, SOCS5, SORL1, SOWAHD, SOX9, SPATA18, SPECC1, SPIRE1, SPNS3, SPRY1, ST8SIA2, STAT6, STX7, SYT9, TACR1, TCIRG1, TCN2, THBD, TLCD4, TMEM132D, TMEM151A, TMEM156, TMEM184A, TMEM216, TMEM25,
TMEM37, TMEM51, TMEM52B, TMSB4Y, TNFAIP2, TNFRSF10D, TNFRSF11B, TNFSF12-TNFSF13, TNK1, TOX4, TRPC4, TRPV2, TSPY10, TSR1, UBE2J2, UCN2, UGT1A8, UNC5D, USP28, USP43, USP9Y, VASN, VCX, VCY1B, VNN2,
VWA5A, WNT5B, XKRX, YBX2, ZC2HC1C, ZC3H12C, ZFHX4, ZFY, ZIC5, ZNF239, ZNF423, ZNF454, ZNF511, ZNF518B, ZNF595, ZNF620, ZNF727, ZNF780A, ZNF793

Down-regulated or lower (389):
A2M, ABAT, ABCA13, ABCA6, ACKR1, ADAM23, ADAMTS17, ADAMTS9, ADARB1, ADGRL2, ADORA1, ADRA1B, AFAP1, AGMO, AIF1L, ALDH1A3, ALDH1L2, ALG1, ANGPTL1, ANGPTL2, ANK2, ANKH, AP3B2, APCDD1L, APP,
ARF5, ARHGEF11, ARHGEF37, ARPIN-AP3S2, ASIC2, ATP5F1E, ATP5PF, ATP8B2, ATRAID, B3GALT1, B3GNT7, B4GALNT3, B4GALT6, BAALC, BACE2, BCHE, BCL9, BIN3, BMP8B, BORCS5, BTBD3, C21orf91, C2CD4D, CADM4, CARMIL1,
CAVIN3, CCDC121, CCDC85A, CD74, CD96, CDC42SE1, CDH12, CDH19, CELSR2, CHL1, CHN1, CHST1, CHST6, CLMN, CNST, CNTNAP3B, CNTNAP3C, COBL, COG7, COL19A1, COL22A1, COL5A3, COL9A3, COQ7, CPNE1,
CPNE8, CPQ, CRIP2, CSAG3, CSNK2A2, CTHRC1, CXCL1, CXXC1, DACH1, DCC, DCHS2, DCT, DDB2, DEMA1, DEPTOR, DGUOK, DIPK2A, DISP1, DLX6, DMRT2, DMRTA1, DNAAF3, DNMT3A, DOK1, DOK6,
DYNLT3, EBF1, EBF4, EHD3, EIF5A2, ELAC1, ELOVL2, EMP2, EN1, EN2, ENOSF1, EPHB3, ERBB3, ESPN, ETFB, ETV1, ETV3, ETV5, EVA1C, EXO5, FABP7, FAHD2A, FAM110B, FAM120C, FAM89A,
FASTKD5, FGF12, FGFBP2, FLT1, FLVCR1, FMNL3, FOCAD, FOXA1, FOXD2, FOXJ1, FOXL3, FREM1, FRMD5, FZD6, GAGE12F, GAGE12G, GAGE12H, GAGE12J, GAL3ST4, GALNT15, GAS7, GDNF, GFRA1, GNAZ, GNG2,
GPM6B, GPX7, GRIK5, H1-0, H2AJ, H3-3B, HAX1, HHIP, HLA-DMA, HLA-DOA, HLA-DPA1, HLA-DQA1, HLA-DQB2, HLA-DRA, HLA-DRB1, HLA-DRB3, HLA-DRB4, HLA-DRB5, HMCN1, HMG20B, HOMER2, HOXC12, HOXC4, HOXC6, HOXD4,
HPN, HRNR, HSBP1, IFT38, IL17D, INPP5F, IRX1, IRX2, ITGB8, JAKMIP2, KCNJ3, KIAA0040, KIAA1614, KIAA1755, KIF16B, KLF9, KLHL29, LACC1, LOXL3, LRIF1, LRRTM4, LTBP3, LYSMD1, LZTS1, M1AP,
MAGED2, MAGI2, MAML3, MAP3K13, MAPRE3, MARCKSL1, MEF2C, MEGF10, MEIS1, MEIS2, MELTF, METAP2, MEX3C, MFSD12, MLLT3, MMP2, MRAS, MRPL9, MRPS14, MT1E, MTAP, MVB12B, MYH14, MYRIP, NAB2,
NBPF26, NCALD, NCBP2, NCOA2, NDE1, NDUFS2, NES, NFATC1, NFATC2, NID1, NINL, NOMO1, NOTCH2NLR, NR4A1, NR4A2, NREP, NUDT12, ONECUT2, OR2L13, OSBP2, OSBPL10, OSBPL6, PABPC5, PAQR8, PCDH1,
PCDHA7, PCDHB10, PCDHB12, PCDHB14, PCDHB15, PCDHB16, PCDHB2, PCDHB6, PCDHB7, PCDHB8, PCDHGA6, PCDHGB2, PCDHGB7, PCYT1A, PDGFA, PDLIM4, PDZRN3, PEBP4, PFDN2, PHETA2, PITPNC1, PLAT, PLEKHA4, PLEKHG1, PLOD3,
PLXNB3, PM20D1, PMEPA1, POLR1B, PPP1R12B, PPP1R3F, PRKD1, PRNP, PROSER2, PRR5, PTCHD4, PTP4A3, PTPRZ1, PYGB, QDPR, RAB4B, RAMP1, RBM46, RBP1, RCAN1, RHOJ, RLBP1, RMDN1, RNASEH1, RNF149,
RNF150, RNF43, RRP15, S100A1, S100B, SASH1, SCGB1D1, SCRG1, SDC2, SDCCAG8, SELENOM, SEMA5A, SERPINE2, SERPINH1, SETBP1, SH3D19, SH3TC2, SHC4, SHROOM2, SHROOM4, SIPA1L2, SIRPA, SLAIN1, SLC16A4, SLC25A24,
SLC35B4, SLC37A3, SLC43A3, SLC4A3, SMARCD1, SMYD3, SNRPB2, SNRPN, SNTB1, SORD, SOX10, SOX2, SOX5, SOX6, SPATA13, SPDYE12, SSC5D, SSR2, SSX5, ST6GALNAC2, ST6GALNAC3, STK32B, STON1, STXBP5L, SUSD5,
SVIL, SYBU, SYNM, SYT1, TAMALIN, TANC1, TCEAL7, TCF7L2, TCTN1, TEKTIP1, TFCP2, TGM2, TMEM183A, TMEM198, TMOD2, TMTC2, TOMM20, TP53RK, TPBG, TRIB1, TRIM2, TRPM3, TRPS1, TSPAN11, UGT8,
ULK2, VANGL1, VAX1, WDR91, WWTR1, XKR4, ZCCHC3, ZFP82, ZKSCAN1, ZNF175, ZNF521, ZNF536, ZNF704, ZNF827
